Gene set: TMEM229B
Species: Homo sapiens
Database: Harmonizome dataset LINCS L1000 CMAP CRISPR Knockout Consensus Signatures
Description: transmembrane protein 229B (NCBI Entrez Gene Database, 161145)
Link: https://ncbi.nlm.nih.gov/gene/161145
Set type: gene perturbation
Association: gene-gene associations by differential expression of gene A following perturbation of gene B
Measurement: gene expression by L1000 assay

Increased expression (250):
SIRT3, GLOD4, MT1G, JCHAIN, CD40, MT1H, IGFBP2, MT1E, MT1HL1, STEAP1, TNC, MT1X, ANXA1, RAD23B, CHI3L1, MT2A, CD200, TARP, GOLM1, ANPEP, SELL, CNN3, KRT15, GABRP, DCXR,
ACP3, KRT5, GNAS, MME, LTF, NIPSNAP2, ALCAM, LRIG1, PRKCA, PCP4, NPY, DPYD, CYBRD1, GGH, CXCL13, ZBTB18, MT1F, THYN1, TUBA1A, RDH11, ARMCX2, A2M, DEFB1, GLUD1, CADPS2,
CXCL12, GRAMD1C, HLA-DOB, GPD1L, LGALS13, ALDH1A1, UCHL1, ACAT1, C1orf54, CYP2E1, MBD1, GREB1, ALOX5, SERPINB9, RARRES1, PRKAR2B, EAPP, CCL21, GARS1, LSM5, SRGN, RAB13, PDE4B, TMEM14B, CETN2,
LY75, SUCLG2, MSMB, NMT2, PRDX3, NCAPD3, SNCA, LEF1, PDCD4, PCYOX1L, TRIM22, GAPDH, H1-0, GLUD2, ARG2, WFDC2, RCN2, ALB, PHB2, GLUL, FABP7, NIBAN1, UBB, TADA2A, ECI2,
ACAD8, CYP1B1, CSGALNACT1, PDIA3, PCLAF, FKBP5, MOXD1, MAL, DDX11, CD59, SLC25A12, NFIB, PLGRKT, CCK, FAM171A1, NES, ADAM19, CTSB, API5, KLK3, C1RL, RLN1, POU2AF1, CD27, CCNB2,
IMPDH2, SERPINE2, MRPL40, TBL1XR1, CSPG5, CD38, MPP1, MS4A1, MEAF6, C1orf115, SLC15A2, LTB, PDLIM4, GIMAP4, CLDND1, RPRD1A, PIP4K2B, MSMO1, PSIP1, PEX11A, HHEX, KLK2, MMP7, DHTKD1, NPY1R,
ATP2B4, ZDHHC4, CEP68, B2M, AKAP7, ATP6V1D, ILK, HBD, HSD11B1, GET1, ESD, NUSAP1, MYO1C, IFITM3, NME4, DAZAP2, KCNN4, SORD, CMPK1, PRPF4, RPS17, ANKS1B, SRSF1, SLC4A1, APOC2,
CYRIA, IGFBP5, IL27RA, MARCHF8, TMX4, ACAT2, CPOX, POLR2L, CIAO3, HOXB2, R3HDM2, FHL1, RNF41, ABHD10, LAPTM5, MAOB, FAM111A, ELOVL5, ATP6V0E2, GANAB, TGM2, DIRAS3, MMP12, SPCS3, SPTSSA,
SORBS1, RPA2, PLSCR1, BMERB1, ERLIN2, CTSG, NUCKS1, SUOX, ERGIC2, TWSG1, RCAN1, TMEM231, PSME1, HPX, BMAL2, LIPT1, CCNA2, MAT2B, KDM3B, NIPSNAP1, CCL5, CHPT1, FECH, MRPS28, AKT3,
TMEM255A, HAUS4, CRYBG1, POLE2, SLC4A4, CD2, NEK2, NMU, PRKD3, CFLAR, TSPYL4, S100B, MTMR4, MT1M, KCNMB1, GNG7, RUBCNL, UROD, CHKB, CD8A, CNOT8, MICU2, PNMA1, COPS4, UQCRC2

Decreased expression (249):
MAP7, AMIGO2, TENT5A, DAPK1, ACKR3, TOX3, SLC38A1, PTK2, MBL2, HSPA1A, SOWAHC, LIMCH1, TPSAB1, DACH1, ASS1, NDRG1, CEACAM6, AKR1C3, PFKL, SFRP4, KLF5, ABCG1, DACT1, COMP, GPX3,
HMOX1, DHRS2, DSP, HTRA1, AKR1C2, TUFT1, FNDC3B, TAGLN, PERP, HSPB8, AKR1C1, CTSD, JUNB, GPX2, IGF2BP3, RYBP, STC2, AGAP1, BSG, SEMA3C, JUP, ZNF331, EZR, AUTS2, GAS6,
EPHX1, IL6, COL16A1, LPCAT1, GAREM1, GATA6, ADM, TIMP3, CADM1, CHAC1, RHOBTB3, PHACTR2, S100P, ELF4, MAST4, CACNA2D2, AEBP1, RBM34, NOTCH1, CGA, HSD17B2, CRISP3, ADCY9, RAB11FIP1, DLK1,
PIEZO2, MYRF, AQP3, SCD5, RCAN2, CHEK2, SLCO4A1, CHGB, BMP2, HOXC6, PLEKHM1, LAMB1, SNAI2, PPP2R5E, ACTN4, PROM1, COXFA4L2, TSPAN13, NR4A2, NFATC3, HOXC10, NRCAM, RSAD2, DNMT3A, TNS3,
GUSBP3, NDNF, DYNLL1, STC1, QPRT, AGR2, TGFBR3, ENC1, SMAD7, TFRC, TULP4, CUX1, EPCAM, IGF2R, FRY, RPS6KA5, DKFZP586I1420, FOXD1, MGLL, PARP12, H1-2, SV2C, MX2, RABGAP1L, TMEM260,
STXBP2, LRRC1, INA, TGFBI, EGR1, SDC1, SLIT1, KLF9, HSPA2, COL21A1, PDZD2, SYNJ2, ELN, HK2, CD163, LAMP5, RTN2, DOCK9, TPBG, KRT19, MINK1, SIK1, GLA, NDUFB2, C3AR1,
IER5, MID1, PLXNB2, TASOR2, AMDHD2, PTP4A3, MN1, OSR2, KIAA0930, NID2, HSPA6, TTC28, COL14A1, CD34, ISG15, GCH1, MFAP2, CLEC3B, MYO1E, LYPD3, FLNB, MVP, NPR3, PMP22, FABP4,
TAC1, ANGPTL4, GPRC5A, THBS2, SCGB2A2, CES3, INSM1, NVL, ANKRD11, SLC7A5, BBX, CYP26B1, DPYSL2, SLIT2, RAB9A, KCNJ15, PROCR, BICC1, ZNF423, GPC3, PLAAT3, PGAM1, DCN, H2BC5, EXT1,
ADGRF5, SLC2A6, PRKCSH, PWP2, LGR5, ST18, UCP2, LMNA, TPPP3, PON3, FGF7, ANGPT1, MYCN, RBPMS, WASL, PCDH17, CASP10, NPC1, MAPK6, DAAM2, SQSTM1, PDE10A, PHLDA3, KRT20, IL6R,
C1QA, SHB, LOC105375355, ERBB4, DENND1B, NR4A1, IGF1R, MAGEA3, CHST1, SPATS2L, MORC4, N4BP1, RND3, CDH17, SPINT1, GADD45A, GMDS, WSB1, TIMP2, SYNE1, NFASC, CARD10, PTGER4, CDK18
